Set: APTO-253_C-33 A
Species: Homo sapiens
Database: Harmonizome dataset Tahoe Therapeutics Tahoe 100M Perturbation Atlas
Description: APTO-253 perturbation in C-33 A cell line (Tahoe Therapeutics)
Set type: drug perturbation
Association: gene-drug perturbation associations by differential expression of gene following drug perturbation
Measurement: gene expression by RNA-seq

Increased expression (100):
ERBB4 TENM3 SLIT2 COL5A2 SEMA3D RAD51B TOX SOX5 APBB2 CADM2 ADGRG6 ZNF608 CDH18 GBE1 CELF2 LRBA CTNNA2 NEBL NFIA IMMP2L RIGI DST GRID2 SHROOM3 NPAS3
NR5A2 BNC2 MLIP SMYD3 STAT1 MCTP1 TTC28 ANKS1B WLS JMJD1C FBXL7 TEAD1 BCAS3 PHLPP1 EIF2AK2 NBEA ATP11A CEP112 ARB2A SPTBN1 CARD18 EXT1 EFNA5 VEGFC BACH2
PNPT1 SIK3 CDC42BPA DCDC2 NALF1 EXOC4 VMP1 BABAM2 OSBPL10 CASK ZC3HAV1 H1-0 TBC1D5 TRIP12 FER RPL3 NRG1 ADAR ERC1 ZFHX4 RAPGEF2 PTPN14 RERE SCLT1 USP34
NFIB MIPOL1 MLLT10 FRYL PPP1R9A UBR3 SIPA1L1 RBFOX2 BAZ2B ARID1B HNRNPM UBR4 HDAC8 ZC3H12B SPTAN1 FMNL2 ASAP1 CCSER1 KIF1B HNRNPR PARD3B WWC2 HUWE1 ZFAND3 DNAH14

Decreased expression (100):
GAPDH, PTMA, RPS6, HSP90B1, RPS8, ACTG1, HSPA5, RPLP1, RPL37A, RPS12, RPL11, TPT1, RPS24, TMSB10, RPL31, RPL26, RPL34, RPS3, RPS11, RPS29, RPL23, RPS27A, RPL35A, SCD, RPS5,
RPL13A, RPS21, RPLP2, RPL12, RPL9, RPS13, RPS19, RPL5, HMGA1, RPLP0, RPL7A, RPS23, RPS25, RPL38, RPL28, PABPC1, RPS16, GNAS, RACK1, RPL19, RPS17, RPL30, VIM, NAP1L1, RPL37,
EIF1, SOX4, RPL36, RPL17-C18orf32, RPL27A, FTL, RCC1, RPS14, GOLGA4, HSPD1, ZFP36L1, MYL12A, RPS4X, RPL32, RPS27, RPL36A, RPS10, KPNB1, RPS20, RPL8, RPL35, EGR1, LOC112694756, IARS1, HMGB1,
TPM4, LMAN1, RPS15, RPS28, NUP58, S100A9, MYL12B, HNRNPH1, CANX, WDR45B, PRKDC, NACA, RAN, EIF5B, DEK, YWHAB, RPL10A, RPS2, ITGB1, SEPTIN7, GARS1, RPL15, EIF2S3, HSPA9, AKAP9
